Organism: Homo sapiens
Source: Enrichr library RummaGEO DrugPerturbations 2025
Set type: genes differentially expressed after treatment with a drug or compound
Resource: https://rummageo.com/

Up-regulated or higher (12):
EEF1A1 CABLES1 MYC SCPEP1 SCD SOX9 FAM3C NUP210 ITGB7 AQP3 PHACTR1 NAP1L1

Down-regulated or lower (1235):
AASS, ABCA7, ABCB10, ABI1, ACACB, ACD, ACOT7, ACTG1, ACTL6A, ACTN4, ACTR2, ADA, ADA2, ADAM10, ADAM15, ADAMTS15, ADCK2, ADCY1, ADCY7, ADD1, ADD2, ADGRV1, ADI1, ADM, ADO,
ADRB2, ADTRP, AGRP, AHNAK, AKNA, AKT1, AKT3, ALCAM, ALMS1, ALOX5, AMOTL1, ANKRD10, ANKRD12, ANKRD33B, ANKRD52, ANKRD9, ANLN, ANO10, ANO4, ANO5, ANO6, ANP32B, ANXA11, ANXA4, AP2A1,
APBA2, APLP2, APP, ARF6, ARHGAP11A, ARHGAP17, ARHGAP18, ARHGAP19, ARHGAP26, ARHGAP31, ARHGAP33, ARHGAP6, ARHGDIA, ARHGEF11, ARHGEF3, ARID2, ARID3A, ARID5A, ARID5B, ARL13B, ARL6IP1, ARL6IP6, ARRDC1, ASAP2, ASF1B,
ASPM, ASRGL1, ATAD2, ATAD5, ATN1, ATP11A, ATP13A3, ATP1A4, ATP2C1, ATP8A1, ATP8B2, ATP9A, AURKB, AUTS2, B3GLCT, BARD1, BASP1, BCL2L1, BCL9L, BDH1, BDP1, BIRC5, BLM, BLNK, BMAL2,
BMP2K, BMP8B, BMPR1A, BRCA1, BRCA2, BRD3, BRD9, BRIP1, BTBD3, BTG1, BTG2, BTK, BUB1, BUB1B, BUB1B-PAK6, C12orf75, C1orf198, C1orf226, C21orf58, C21orf91, C9orf40, CABYR, CADM1, CALM1, CALM3,
CAMK2D, CAMK4, CAP1, CAPN1, CAPN7, CARD11, CARHSP1, CARMIL2, CASP2, CASP8AP2, CAV1, CAV2, CBFB, CBL, CBLN2, CBX5, CCDC134, CCDC14, CCDC50, CCDC71L, CCDC88A, CCL3, CCM2, CCNA2, CCNB1,
CCND1, CCND2, CCNE1, CCNF, CCNL1, CCP110, CCR1, CCSAP, CD109, CD247, CD276, CD28, CD44, CD47, CD48, CD58, CD59, CD63, CD9, CDAN1, CDC25A, CDC42BPA, CDC42BPB, CDC45, CDC6,
CDC7, CDCA2, CDCA3, CDCA5, CDCA7, CDCA7L, CDCA8, CDH2, CDK1, CDK2, CDK5RAP2, CELF2, CENPA, CENPB, CENPE, CENPF, CENPH, CENPI, CENPO, CENPQ, CENPU, CENPW, CEP152, CEP55, CEP78,
CERK, CFH, CHAF1A, CHAF1B, CHEK1, CHSY1, CHTF18, CIC, CIP2A, CITED2, CKAP2, CKAP2L, CKAP4, CKAP5, CKLF, CKS2, CLEC7A, CLIC1, CLN6, CLSPN, CLSTN3, CMBL, CNTN1, CNTNAP2, CNTRL,
COBLL1, COL4A4, COL9A2, COLGALT1, CORO1B, COX8A, CPSF7, CPT1A, CREG1, CRIM1, CROCC, CSE1L, CSF2RB, CSNK1E, CSTB, CTCF, CTDSPL, CTHRC1, CTNNA1, CTNNAL1, CUL1, CX3CR1, CXADR, CXCL10, CXCR3,
CYB5R3, CYFIP1, CYTH2, DAAM1, DAG1, DAGLB, DAPK1, DAZAP2, DCBLD1, DCK, DCLK2, DCP2, DDAH1, DDX17, DDX39B, DDX5, DEK, DENND11, DENND3, DEPDC1, DEPDC1B, DEPTOR, DGCR8, DGKE, DGKZ,
DHCR24, DHFR, DIAPH1, DICER1, DIP2A, DIRAS2, DLG5, DLGAP5, DMXL1, DMXL2, DNAJC10, DNAJC13, DNAJC3, DNAJC9, DNMT1, DOCK2, DOCK4, DOCK5, DONSON, DOT1L, DPF3, DPY19L1, DPYSL2, DSCAM, DSCC1,
DSE, DSEL, DSPP, DTL, DTNA, DUSP3, DUSP4, DUSP6, DUSP7, DUT, DYNC2I2, E2F2, E2F7, E2F8, ECT2, EDEM1, EDRF1, EIF2AK4, EIF4A2, EIF4G1, ELFN2, ELOVL2, ELOVL7, EMB, EMID1,
EMP2, ENHO, ENO2, ENOSF1, ENTREP2, EPAS1, EPB41L1, EPB41L2, EPB41L5, ERC1, ERCC6L, ERI1, ERMP1, ERP44, ESCO2, ESD, ESPL1, ESYT2, ETF1, ETS1, EVA1B, EVC, EXO1, EZH2, F11R,
FA2H, FAM107B, FAM111A, FAM111B, FANCA, FANCB, FANCG, FANCI, FARP1, FAT1, FBF1, FBH1, FBXL7, FBXO5, FCHO2, FCHSD2, FEM1B, FEN1, FEZF1, FIRRM, FKBP5, FKBP9, FLOT2, FMN1, FN1,
FN3KRP, FNIP2, FOXJ2, FOXM1, FOXO3, FOXP1, FOXRED2, FRMD6, FRMD8, FTH1, FUS, FXYD5, FZD6, GAB2, GABPA, GALNT1, GALNT15, GAS2L3, GAS6, GDNF, GEN1, GFPT1, GINS1, GINS3, GINS4,
GJB2, GJD3, GLCCI1, GLDC, GLMP, GLUL, GMPS, GNA12, GNAI1, GNAI2, GNAZ, GNB4, GNG7, GNPTAB, GOLPH3, GPATCH11, GPC4, GPRASP1, GPRC5D, GPRIN1, GPRIN3, GPX4, GRAMD2B, GRIK4, GRK2,
GRN, GTF2A1, GTSE1, GYG1, GYS1, H1-10, H2AX, H2AZ1, H2AZ2, H3-3B, HACD2, HAT1, HAUS5, HBD, HBEGF, HCFC1, HDAC5, HEG1, HELLS, HEMGN, HERPUD1, HES6, HIPK1, HIVEP1, HJURP,
HLA-DRA, HLA-E, HLTF, HMCES, HMG20B, HMGB1, HMGB2, HMGB3, HMGN1, HMGN2, HMGXB4, HNRNPA0, HNRNPA2B1, HNRNPAB, HNRNPD, HNRNPF, HNRNPL, HNRNPUL1, HNRNPUL2, HOMER1, HOMER2, HOOK1, HP1BP3, HPCAL1, HPCAL4,
HPSE, HRH2, HS6ST1, HSD17B4, HSPB1, ICMT, ID2, IFIT1, IFT25, IGF2BP2, IGF2R, IGLL5, IGSF11, IGSF8, IGSF9B, IKBKE, IL6R, IL6ST, IL7R, ILK, IMPA2, INCENP, INIP, INO80E, INPP5F,
IPO9, IQGAP1, IQGAP2, IQGAP3, IRF4, IRF5, ITGA4, ITGA6, ITGA8, ITGAV, ITGB1, ITGB8, ITM2C, ITPR3, ITSN1, IVNS1ABP, JADE3, JAK2, JAK3, JARID2, JCHAIN, JPT2, KANK1, KANK2, KBTBD8,
KCNH8, KCNJ11, KCNQ1, KCNQ3, KCTD3, KHK, KHSRP, KIAA0930, KIAA1549L, KIAA1586, KIF11, KIF14, KIF15, KIF18B, KIF1C, KIF20A, KIF20B, KIF22, KIF23, KIF4A, KIFBP, KIFC1, KLF11, KLF6, KLHL11,
KLHL2, KLHL23, KLHL42, KLHL5, KMT2E, KNL1, KPNA2, LAMA5, LAMP5, LAPTM5, LARGE1, LAX1, LCORL, LDHA, LENG8, LGALS1, LGI2, LIMA1, LIN54, LIN9, LLGL2, LMF2, LMNB1, LMNB2, LMO4,
LMO7, LPCAT1, LPCAT4, LPGAT1, LPIN2, LPP, LRIG1, LRRC45, LRRC57, LRRC8C, LSR, LUC7L2, LUZP1, LYN, MACC1, MAD2L1, MAGEC3, MAGI2, MAGI3, MAL2, MALT1, MAN1C1, MAN2A1, MAP3K21, MAP3K3,
MAP4K1, MAP4K4, MAP7, MAPK13, MARCHF2, MARCHF6, MARCKS, MAST2, MBOAT2, MCC, MCM10, MCM3, MCM4, MCM5, MCM6, MCM7, MCM8, MCMBP, MCUB, MDC1, MDFIC, MED13L, MED30, MEF2C, MEI1,
MELK, MFSD6, MGAT4B, MGAT5, MIA3, MIB1, MIS18A, MIS18BP1, MKI67, MMS22L, MOB1A, MOGAT1, MORC1, MPC1, MRE11, MRPL17, MRTFB, MSH2, MSH6, MSI2, MSL1, MTA2, MTA3, MTBP, MTCL1,
MTCL2, MTMR10, MTMR12, MTSS1, MTUS1, MXD3, MYBL2, MYH10, MYH9, MYL12A, MYL6, MYO19, MYO1D, MYO1E, MYO5B, MYO5C, MYO9B, MYORG, N4BP1, NADK2, NAGA, NAGK, NAMPT, NASP, NATD1,
NAV2, NCAPD2, NCAPD3, NCAPG, NCAPG2, NCAPH, NCF4, NCOA1, NCSTN, NDFIP2, NDUFV2, NEGR1, NEMP1, NEMP2, NEO1, NEURL1, NF1, NFATC2IP, NFE2L3, NFKB1, NFYB, NHLRC2, NIN, NIPA1, NNT,
NOD2, NOM1, NOTCH1, NPNT, NPR2, NR3C1, NRAS, NRBP2, NRG3, NSD2, NTAN1, NTRK2, NUAK1, NUCKS1, NUDT21, NUF2, NUP107, NUP160, NUP188, NUP205, NUP50, NUP58, NUP98, NUSAP1, OBI1,
OCLN, ODF2, OGFRL1, OGG1, ORC6, OSBPL1A, P2RY10, PAPSS1, PAQR4, PAQR8, PATJ, PAXIP1, PBK, PBRM1, PBX2, PBX3, PBXIP1, PCBD1, PCDH1, PCLAF, PCM1, PCNA, PCNT, PCP4, PCYOX1,
PDCD1, PDCL, PDE3B, PDE4DIP, PDE5A, PDIA4, PDIA6, PDLIM1, PDPK1, PDS5B, PDXK, PEA15, PECAM1, PEG10, PER2, PERP, PFKL, PGM2, PGP, PHF10, PHF19, PHF2, PHLDA1, PI4K2B, PIGN,
PIK3R3, PKD1, PKM, PKMYT1, PKP4, PLCB3, PLCG1, PLEC, PLEKHO1, PLK2, PLK4, PLXNA1, PLXNA2, PLXNA3, PLXNC1, PMEPA1, POC1A, POGLUT3, POLA1, POLD1, POLD3, POLE, POLGARF, POLK, POLR1A,
PON1, PON2, POTEF, PPARGC1A, PPP1CA, PPP1R14B, PPP1R16B, PPP2R5E, PRADC1, PRC1, PRKAR1A, PRKAR2B, PRKCA, PRKCD, PRKD2, PRKD3, PRKDC, PRMT2, PRNP, PROSER3, PRPS2, PRPSAP1, PRR11, PRR12, PRRC2A,
PRRC2C, PRRG4, PSIP1, PSTPIP2, PTBP1, PTBP3, PTK2B, PTPN12, PTPN18, PTPN3, PTPN7, PTPRD, PTPRG, PVR, PWWP2A, QPCT, QRICH1, QSER1, RAB11FIP1, RAB15, RAB27A, RAB33B, RAB36, RAB3B, RAB3IP,
RAB43, RACGAP1, RAD18, RAD21, RAD51AP1, RAD54L, RALGPS1, RALY, RANBP1, RAP1B, RAP2B, RAPGEF2, RAPGEF5, RAPH1, RASAL2, RASGRP1, RASGRP3, RASSF4, RASSF7, RASSF8, RAVER2, RB1, RBBP7, RBFOX2, RBL1,
RBM15, RCAN2, RCAN3, RCC2, RCE1, RDX, RECQL, RECQL4, REEP1, REEP4, RFC2, RFC4, RFFL, RFWD3, RGS1, RGS12, RGS2, RHOBTB2, RHPN1, RHPN2, RMI2, RNASE1, RND3, RNF138, RPS6KA4,
RRBP1, RRM1, RRM2, RSPH4A, RSRC1, RTKN2, RUBCN, RUSC1, RXRA, S100A11, SACS, SAE1, SAMD1, SAMD5, SAP30BP, SAP30L, SAPCD2, SATB1, SBF1, SCAF1, SCAMP4, SCAMP5, SCARB2, SCML2, SCRIB,
SDC2, SEL1L, SELENON, SELPLG, SEMA4A, SEMA5A, SEPHS1, SEPTIN10, SEPTIN11, SEPTIN6, SEPTIN7, SEPTIN8, SESN1, SESN3, SESTD1, SF3B4, SFMBT2, SFT2D2, SGCB, SGK1, SGO2, SH3BP5, SH3KBP1, SH3PXD2A, SHCBP1,
SHISA2, SHMT1, SHTN1, SIAE, SKA1, SKA3, SLAIN1, SLAMF7, SLBP, SLC12A7, SLC19A1, SLC1A4, SLC20A1, SLC25A15, SLC25A21, SLC25A5, SLC38A2, SLC44A1, SLC4A2, SLC7A8, SLCO3A1, SLF2, SLFN11, SLFN13, SLK,
SMARCC2, SMC1A, SMC3, SMC4, SMC5, SMIM14, SMOC1, SMPD4, SNRNP200, SNRNP70, SNTB2, SNX20, SNX25, SNX8, SORT1, SOS1, SOWAHC, SOX2, SP3, SPAG5, SPARC, SPATS2L, SPC24, SPC25, SPCS2,
SPCS3, SPINT1, SPNS1, SPPL2B, SPRED1, SPRED2, SPTAN1, SPTB, SPTBN1, SRC, SRGAP2, SRGAP2B, SRP9, SRRM2, SRRT, SRSF10, SRSF4, ST14, ST3GAL6, ST6GAL1, ST8SIA2, ST8SIA4, STARD5, STAT2, STAT4,
STAU2, STIL, STK17B, STK32C, STK38L, STK39, STK4, STMN1, STOX1, STRBP, STRIP2, STRN, STT3B, SUB1, SULF1, SUMO2, SUN1, SUV39H1, SUV39H2, SUZ12, SVIP, SWAP70, SYK, SYNGAP1, SYNGR2,
SYNM, SYPL1, TAB2, TACC1, TACC3, TADA2B, TAF9B, TBC1D20, TBC1D2B, TBC1D9B, TBCD, TBL1X, TBL1XR1, TCAF1, TCF19, TCF7L1, TCF7L2, TCIRG1, TCOF1, TDP1, TEAD1, TEC, TEDC1, TEDC2, TELO2,
TENT4A, TENT5C, TEX15, TEX9, TFDP1, TGFBR2, TGFBR3, TGOLN2, TIAM1, TICRR, TIMELESS, TIMP1, TIMP2, TJP1, TJP2, TK1, TLN1, TLR7, TMCC3, TMCO4, TMEM106C, TMEM131, TMEM131L, TMEM144, TMEM164,
TMEM170B, TMEM184B, TMEM185B, TMEM201, TMEM255B, TMEM87B, TMOD1, TMOD3, TMPO, TMPRSS15, TMSB4X, TMX1, TNFAIP3, TNFAIP8, TOM1, TONSL, TOP1, TOP2A, TOP3A, TOP6BL, TOPBP1, TOR3A, TP53I11, TP53INP1, TP73,
TPBG, TPD52L1, TPI1, TPM3, TPM4, TPRN, TPST2, TPX2, TRA2B, TRAM2, TRAPPC10, TRIOBP, TRIP10, TRIP13, TSPAN7, TTC39C, TTF2, TTK, TTL, TUBA1B, TUBB, TUBB4B, TUBGCP3, TWSG1, TXK,
TXLNA, TXNDC16, TXNDC5, TYMS, U2AF1, U2AF2, UAP1L1, UBALD2, UBE2C, UBE2I, UBE2S, UBR7, UBTD2, UBXN11, UBXN2A, UCP2, UGP2, UGT2B17, UHRF1, UNC93B1, UNG, UPF3A, USP1, USP13, USP22,
USP28, USP37, USP6NL, UVRAG, UXT, VANGL1, VIM, VKORC1L1, VPS72, VRK1, WBP11, WDFY3, WDHD1, WDR1, WDR41, WDR62, WDR76, WDR90, WDR91, WEE1, WIPF1, WLS, WNT10A, WSCD1, WWC1,
WWC3, XK, XPO1, XRCC2, YWHAH, YWHAQ, YY1, ZBTB21, ZBTB34, ZDHHC12, ZDHHC13, ZDHHC14, ZDHHC2, ZDHHC20, ZDHHC23, ZFP36L2, ZMYND19, ZNF100, ZNF107, ZNF215, ZNF217, ZNF219, ZNF275, ZNF316, ZNF367,
ZNF521, ZNF598, ZNF678, ZNF703, ZNF704, ZNF736, ZSWIM6, ZWILCH, ZWINT, ZYX

Set: GSE178340 7 V 4 CARFILZOMIB HUMAN
Study: GSE178340
